Set: KRR1
Species: Homo sapiens
Database: Harmonizome dataset CM4AI KOLF21J CRISPRi Gene Perturbation Atlas
Description: KRR1, small subunit (SSU) processome component, homolog (yeast).  (NCBI Entrez Gene Database, 11103)
Set type: gene perturbation
Association: gene-gene perturbation associations by differential expression of gene A following perturbation of gene B
Measurement: gene expression by RNA-seq

Increased expression (46):
CCDC174 RIOX2 PLEKHG5 WSB1 SLC9A7 PPP1R11 ACVR1C TSG101 DEPTOR CYP2B6 ZNF674 H2BC18 SMYD2 SPRYD7 CTC1 SPAG17 ACMSD POFUT4 DRC4 ARNT SEPTIN8 MOB3A CLDN20 ZNG1C ANO9
H2BC8 PHF24 SLC5A9 NKAIN4 DKC1 C11orf98 TMEM53 GPR171 PRSS23 LMLN ARRDC4 DHX58 TRIM68 EGFL8 ZFPM2 VAMP4 ST7 MEDAG CLSTN2 NOMO3 CACNB4

Decreased expression (64):
PDCD2L, EXOC6B, PRSS16, LMAN2L, HDX, VEGFA, ABCC1, UXT, GID4, NOVA2, SDF4, TANC2, WRNIP1, PIGX, EIF2AK3, ST14, ADAMTS7, TAF5, COQ5, SRPRA, MTUS2, SLC35A4, EPHA7, ERCC4, AMT,
LLGL1, DPP4, AS3MT, STK11IP, ZUP1, ABTB3, MTO1, GATD1, HMGCL, ZNF425, PABIR2, SEMA3C, ZFP1, COMMD9, TMT1A, HNRNPH2, TTC23, FBXO41, DAPK2, SPTBN2, RASGEF1A, TTC33, IL34, RP2, TRMT10B,
MATK, INA, HINFP, ZDHHC8, FN3KRP, TSR2, PCOLCE2, GKAP1, ABCF1, LTBP4, SHANK2, C14orf119, SPATA33, CCPG1
